# GSE252857 2 V 3 PREDNISONE MOUSE

Organism: Mus musculus
Source: Enrichr library RummaGEO DrugPerturbations 2025
Set type: genes differentially expressed after treatment with a drug or compound
Resource: https://rummageo.com/

Up-regulated or higher (433):
Majin Sipa1l2 Pbk Prkcb Mcm3 Exoc3l4 Antxr1 Vps39 Tmtc4 Ostn Ccn4 Hebp2 Aldh1b1 Vmac Ctc1 Tmem184c Fgd2 Naalad2 Mcm7 Sh3bp4 Irag1 Cpd Palld Tcf19 Zfp536
Rsrc1 Gjd3 Afmid Niban1 Atp8a2 Arap1 Tnni1 Apbb2 Maml3 Pdk3 Brinp1 Pirt Ctnna1 Dsn1 Gpr161 Ppp6r3 Ldlrad4 Ebpl Deptor Tmx4 Parp10 Dnajc18 Mybpc2 Mdga1 Add3
Armcx4 Top2a Nrbp2 Srpk2 Mylk2 Tmem19 Clasp1 Jam2 Rad51 Ina Hdhd3 Tns3 Colec12 Myo5a Wdr35 Spta1 Xrcc4 Rrm1 Polr3a Tpk1 Fras1 Thada Slc35f1 Phka2 Plcl1
P2rx6 Rassf6 Zdhhc12 Mycbpap Lpin3 Kdm3a Rbfox2 Gins2 Slc38a1 Magi3 Phactr2 Rftn1 Septin6 Arfip1 Mgat5 Nbea Tmem41b Mmp2 Grk3 Armcx1 Sumo2 Smim14 Itpr1 Iqgap3 Pigk
Hspb3 Mki67 Cacna2d2 Emp2 Rpgrip1l Kank2 Wdr72 Abca9 Parp11 Tmem252 Hmcn1 Wdr76 Pja1 Rnf182 Aff3 Cers4 Sdc2 Sepsecs Sla Ppfia4 Spc25 Maged2 Stxbp1 Zfp367 Parp12 Celsr1
Cchcr1 Col14a1 Golim4 G3bp2 Lad1 Matn2 Ralgps1 Tbc1d1 Cbln1 Col15a1 Itih5 Smlr1 Cux2 Plekha7 Lrrc8b Acta2 Parm1 Lpar3 Ip6k2 Rbm3 Cstf2 Tcp11l1 Plxna2 Aph1b Lgi3
Cdh20 Zdhhc21 Esr1 Aif1 Pdzrn4 Bend6 Gtf3c1 Neo1 Kcnn2 Tmem245 Sptbn1 Trim37 Srsf3 Dtl Lipc Wdfy4 Cacna1g Rnf141 Ncam1 Tmem184a Lhfpl3 Ehbp1 Hspg2 Angpt4 Taf9b
Pcdh9 Efcab3 Dip2c Zeb1 Ackr4 Ephx1 Knl1 Rnf213 Ikbkg Plxdc2 Kcnab3 Cd72 Unc13b Anln Lrp4 Otulinl Dpy19l3 Gcsam Pigr Ewsr1 Evc Nfia Plppr2 Tm7sf3 Ucp2
Cntn2 Prkg1 Trappc12 Carns1 Calca Zfpm2 Cd109 Gli1 Macf1 Fat2 B3galt1 Dock10 Nhs Sec14l5 Gnptab Mast4 Txndc2 Syne1 Zbtb8os Lpar1 Lrrc15 Lrrcc1 Abi2 Ttc39a Nanog
Trim55 Cpap Cacna1h Aida Usp11 Mdc1 Ephb2 Telo2 Slc38a6 Dck Rab17 Fasn Rgs12 Pde7b Robo2 Farp1 Nono Abcc1 Itga4 Pipox Ankrd55 Nckap5 Cabyr Ahnak2 Gm2a
Fibin Blmh Cfap91 Blk KIAA0825 Anapc2 Oip5 Slc4a2 Neb Mlf1 Akap3 Pcbd1 Olfml2b Cdk5rap3 Ift74 Plxna3 Shroom2 Fmnl2 Bmpr1a Ush1c Npy4r Pde1c Lrrk1 Mdp1 Cnih3
Ephb1 Mis18bp1 Abhd2 Cd34 Hacl1 Myo3b Pcdha9 Tenm3 Zfp462 Ralgps2 Depdc1a Dip2b Pbx1 Kcnn3 Ptma Kcne1 Tbc1d9 Rassf2 Sesn3 Ror1 St6galnac3 Golm2 Baz2b Fmn1 Oprd1
Cygb Tiam1 Psip1 Cwc27 Arsb Knstrn Gask1a Cyb5b Shcbp1 Crispld2 Plxna4 Atf7ip Xaf1 Rbm44 Utp20 Reck Arhgap11a Gprasp3 Sppl2a Hhipl1 Prdx4 Noct Chek1 Hycc1 Herc3
Morn4 Atat1 Lgr6 Gabrg3 Dennd2d Mef2a Acp2 Siglec1 Otx1 Tenm4 Rad51d Hecw2 St6gal1 Pgm5 Efcab12 Gpr119 Tet1 Chrm2 Ttc27 Ly75 Cdk6 Prkdc Lgals3bp Bank1 Rnf150
Ahrr Ncapg2 Nebl Eda Ttf2 Gnpda1 Ctsk Lrrc75b Fndc1 Cachd1 Epb41l1 Ly9 Nav2 Pgm3 Cuzd1 Ate1 Hesx1 Pxdn Pmf1 Cntln Ro60 Pabir2 Rnf208 Or51g1 Qki
Nup155 Bicc1 Chp2 Utrn Fam53b Frrs1 Akap6 P2rx7 Fam78a Tubd1 Mycbp2 Psmb10 Ids Fancm Fam120c Plxna1 Thsd4 D630045J12Rik Wnt16 Fuca2 Atrx Terb1 Mtss1 Itgae Fgf16
Sv2a Ccdc8 Shtn1 Pibf1 Atad2 Impact Atp6v0e2 Pde4b Ano4 Uhrf1 Fblim1 Trub2 Zc3hav1 Cwf19l2 Ppp2r2c Sltm Ezr Osgin2 Them6 Mt3 Sec14l2 Spata13 Igsf10 Ndnf AW554918
Irf9 Rasgef1b Sack1h Cabin1 Lum Dennd2b Pak1

Down-regulated or lower (508):
Carm1 Chchd10 Zfp768 Zfp770 Gys1 Stoml2 Samm50 Nfe2l1 Cox5b Saraf Vwa8 Mrpl37 Rpl36 Fdx1 Map3k5 Klhl24 Lynx1 Ndufs2 Sirt3 Bag1 Pex11a Sco2 Mrpl57 Hipk3 Lvrn
Tacc2 Akr1b1 Arhgap20 Fzd7 Asb11 Dnajc25 Susd6 Acadl Kcna7 Itgb3 Clpp Zcrb1 Ndufv1 Myl1 Ndufa6 Ppp2r2a Zfp775 Psmb2 Ndufb2 Dlat Pdzrn3 Eif4e3 Men1 Got1 Myl3
Glrx5 Cox5a Npepps Rangrf Pdk1 Mitf Rpl37a Acad11 Cdc34 Qsox2 Ypel3 Tacr1 Mapkapk2 Atp5mc1 Ptgds Eif4g1 Ppip5k1 Slc25a39 Slc31a2 Rpsa Fam234a Ipo9 Slc35e1 Eef1a2 Idh3b
Bsg Bnip3l Furin Gabarapl1 Foxred1 Mtg2 Ddt Wipf3 Lpcat3 Alkal2 Coxfa4 Ndufa7 Rnf139 Fastk Ndufv2 Cdk16 Cpt1b Tecr Uqcrc2 Acox1 Hnrnph3 Ogdh Herpud1 Mip Gtpbp1
Irx3 Chchd3 Uqcr10 Eri3 Fsaf1 Rhbdl3 Tex264 St6galnac6 Ndrg2 Dnajb2 Snx21 Immt Trpc4ap Npepl1 Camk2n1 Mcrip2 Ecsit Trip10 Ano10 Mb Dgcr2 Hoxc4 Kcnip2 Mdh2 Agpat3
Adgrl4 Kif1c Aars2 Mief2 Cdo1 Retreg3 Atg9a Zw10 Mrps16 Wdr45 Maf1 Pdk2 Tango2 Smim11 Acacb Plin5 Rpp21 Coq5 Uqcr11 Ampd3 Tmem259 Wdr5 Ndufa10 Ndufs8 Dap3
Myot Hint2 Ap5s1 Nudt8 Unc119b Dusp22 Eif3f Ulk1 Ndufa8 Klhl21 Limd1 Srrt Ube2g1 Ndufab1 Sik3 Dynll2 Sema4b Arhgap10 Homer1 Atp5mc3 Galm Dlst Asrgl1 Rai2 Wdtc1
ZNF180 Draxin Map7 Slc25a29 Bend7 Sun2 Lmf1 Kdg4 Pias4 Six4 Ndufb9 Sympk Prdx5 Sgcg Lrrc58 Tmem177 Cdc37l1 Obscn Bdh1 Sdhb Tecrl Ndufb11 Stk11 Pdrg1 Tmem150c
Lsm14b Pelo Map1lc3a Ndufc2 Rnf11 Macrod1 Sidt2 Sap30 Zfp341 Ldhd Mpc2 Crat Tmem144 Ephx2 Mbd1 Tubb1 Mrpl38 Nipal3 Ruvbl2 Ybx3 Hibadh Igf1r Mrps24 Klhl34 Mrps30
B3galnt2 Shmt2 Sod1 Bltp2 Agt Chchd2 Cyc1 Atp5f1b Idua Tead3 Aco2 S100a1 Gp6 Clybl Tmeff1 Suclg1 Plin4 Acads Ppm1a Cox6b1 Phb1 Esrra Gfod1 Cul3 Serinc3
Bcat2 Ube2b Prdx3 Keap1 Gngt2 Uqcc2 Iscu Dym Ckmt2 Gng5 Miga2 Ndufa3 Ndufaf3 Dyrk1a Zbtb17 Adck2 Nrgn Vegfb Cracdl Syt12 Cox6a2 Msantd3 Smap2 Pdxdc1 Tpm1
Slc25a20 Rab44 Fhod3 Ctdsp2 Pex19 Snta1 Fabp4 Mxi1 Txnrd2 Trim54 Pnpla2 Fis1 Jph1 Scyl1 Aamp Egln1 Osgin1 Me1 Mrpl14 Nol6 Fam181b Plpbp Tmem11 Uqcc6 Mast2
Vcl Cox4i1 Alox12 Ndufb8 Rnf10 Btbd6 Bckdha Atp5f1d Phb2 Klhdc3 Perm1 Pecam1 Apba3 Pgam2 Mrps12 Uqcrc1 Rhot2 Mafg Kcnk3 Gp9 Lpl Ppp1r13b Gatd3a Ndufa9 Bcl2l13
Ndufa12 Saysd1 Rpl8 Large1 Oxnad1 Ninj1 Ndufb4 FTL Bckdk Map3k20 Tnnt2 Mark4 Pptc7 Mpig6b Slc2a3 Tmem201 Rplp0 Ifrd2 Trpv4 Mgst3 Slc25a33 Fbxo31 Egln2 Neurl4 Pdhb
Oat Kcmf1 Ndufa2 Ndufs7 Dmac2 Mto1 Got2 Prcc Epn1 Mypn Igf2r St8sia5 Arhgap24 Tesc Iba57 Pik3c2g Acot13 Mknk2 Fabp3 Bnip3 Mrps21 Dcaf6 Cox11 Ppp1r37 Mcc
Pgap4 Zfand3 Card19 Lrg1 Cox14 Zfp691 Dpep1 Chd7 Cd99l2 Pxmp2 Mtmr3 Usf2 Mrpl28 Zfp106 Psd3 Fam20b Map10 Flot1 Phyhd1 Tufm Ndufb10 Rtn3 Lmod2 Rasl10b Enah
Cox10 Lin52 Filip1 Fth1 Inafm1 Aldh2 Fhip1a Csdc2 Coq6 Trib2 Ndufs5 Tfdp2 Best3 Tspo2 Eci1 Naa38 Nup62 Fah Rps2 Dpf2 Foxo4 Ckm Mgst1 Cluh Hdlbp
Tor1aip1 Ndufv3 Echs1 Bmp6 Suds3 Csnk2b Dnajb12 Zfp672 Rbm38 Endog Ahdc1 Foxj2 Grm1 Ppa2 Uqcrfs1 Apip Arl6ip5 Mrps28 Tarm1 Gna12 Hapstr1 Rorc Bdnf Rrs1 Immp2l
Setd1b Ttc36 Gpat4 Psap Tmem150a Sar1a Pdk4 Mbnl2 Uqcrq Idh3g Etfb Tbrg4 Ank1 Nfkbib Pnpla7 Lipe Arfrp1 Kcnn1 Ndufs3 Urgcp St3gal3 Mapkapk5 Idh2 Dhx32 Itga2b
Rab11b Acy1 Gpsm1 Mrpl51 Slc25a4 Sh3glb1 Rplp2 Ldhb Hsd17b10 Dipk2a Cyp2u1 Tmem40 Sorbs1 Mlycd Aldh4a1 Tox3 Lemd2 Pla2g12a Fry Tnik Coq9 Dag1 Spef1 Fitm2 Dnajb5
Hsd11b1 Slc25a26 Zfp608 Rps27a Ndufb7 Fstl4 Zfp143 Gpihbp1

Study: GSE252857
